# Purvalanol-A

Organism: Homo sapiens
Source: Enrichr library LINCS L1000 Chem Pert Consensus Sigs
Set type: genes differentially expressed after treatment with a drug or compound
Resource: https://maayanlab.cloud/sigcom-lincs/#/Download

Up-regulated or higher (246):
A2M, ABCC3, ACADVL, ACO2, ACSL5, ADAMTS5, ADGRL4, ADH1C, AHCYL1, AHR, AKR1C3, ALDH1A2, ALDOB, ANPEP, ANXA10, ANXA4, ANXA5, AOC1, APLP2, APOL1, AQP1, AREG, ARNT2, ASAP2, ASPN,
ATF3, B4GALT5, BIRC3, BTG3, CA2, CAMK2N1, CASP7, CCL5, CCNE2, CCNG1, CD36, CD44, CD74, CD93, CDC42EP3, CDH1, CDIPT, CDKN1A, CEACAM1, CES2, CHGA, CHN1, CHPT1, COG7, COL15A1,
COL3A1, CPB1, CST3, CXCL2, CYB5R3, CYBRD1, DAB2, DDIT4, DES, DNAJB9, DNAJC12, DNASE1L1, DPT, DPYSL2, DST, DUSP2, DYNLT3, DYSF, E2F2, ECHDC2, EEF1A2, EGR1, EGR2, EIF2AK3, ENPP1,
ENPP2, EPCAM, F2RL1, FABP4, FCGBP, FGFR1, FHL1, FUCA1, FXYD3, FZD6, GABRP, GALC, GATA6, GBP1, GCNT1, GDF15, GFPT1, GJA1, GKN1, GLRX, GNAS, GNS, GOLM1, GPR183, GRAMD2B,
GRB7, GRK5, GSN, HERPUD1, HLA-B, HLA-C, HLA-DPA1, HLA-DQA1, HLA-F, HNMT, HOXB6, HPGD, ID1, IDO1, IFI27, IFI44, IFI6, IL17RB, IL32, IL6, ISG15, ITIH5, JAG1, JMJD1C, JOSD1,
KAT6B, KCTD12, KLF10, KLF4, KRT19, KRT81, LAPTM4A, LDOC1, LGALS3BP, LIF, MECOM, MICAL2, MICB, MLPH, MOK, MSX1, MT1E, MT1F, MT1G, MT1H, MT1HL1, MT1M, MT2A, MUC5AC, MVP,
MXI1, NRP1, NUCB1, OAT, OLFM4, P4HB, PALLD, PCSK1N, PDE8B, PDGFC, PDXDC1, PGM1, PLA2G4A, PLIN2, PLOD2, PLPP3, PLVAP, PLXNB2, PNMA8A, POSTN, PRSS8, PTGER4, PTTG1IP, PTX3, QPCT,
RAI14, RAP1GAP, RBP4, REEP1, REG1A, REG3A, RHOBTB1, RHOC, RNASE1, RNF125, RNF128, RNF167, RPIA, RTL8C, RTN2, S100A13, S100A4, S100A6, SCGB1D2, SCGB2A1, SCGB2A2, SCPEP1, SCUBE2, SDC2, SDC4,
SEC24A, SEMA6A, SERPINA1, SERPINA3, SFRP1, SH3GLB2, SI, SLC20A1, SLC25A24, SLC2A10, SOCS2, SOX17, SP100, SPINT1, SRC, SRGN, SRPX, ST13, STC1, STC2, STK39, TACSTD2, TAP1, TESK1, TFF2,
THBS1, TIAM1, TJP2, TMC5, TMEM131, TMEM214, TNFSF10, TNNI2, TNNT1, TPP1, TSPAN13, TUBA1A, TUBB2A, TXNIP, VAT1, VNN1, VTCN1, WFDC2, ZFP36L2, ZNF267, ZSWIM8

Down-regulated or lower (247):
ACAT2, ADA, ADGRG2, AGT, ALDH2, AQP3, ARHGAP15, ARHGDIB, ASCL1, ASPM, ASS1, ATP10B, AURKA, AURKB, AUTS2, AVIL, BGN, BHLHE41, BIRC5, BPHL, BUB1, C2CD2, C2CD5, CALCA, CASP2,
CCL18, CCNA2, CCNB2, CCNF, CD38, CD53, CD9, CDC20, CDC25B, CDCA3, CDCA8, CDH6, CDKN3, CEACAM5, CELF2, CENPE, CENPF, CEP55, CETN3, CHL1, CHMP4A, CIT, CKS2, CLEC11A, COMMD10,
COMMD3, CRK, CST1, CTPS1, CUX1, CYBA, DAAM1, DACT1, DBF4, DBI, DHCR24, DHRS2, DLGAP5, DOK5, DSG3, DUSP22, E2F5, EDAR, EEF1D, EFNA1, EIF5, ERGIC2, ESPL1, FAM216A, FBXO21,
FBXO9, FDPS, FGF13, FGFBP1, FOXD1, FZD10, GGPS1, GIN1, GLDC, GPC3, GPSM2, GRAMD1B, GSTA4, GTPBP8, HEATR1, HMG20B, HMGB1, HMGB2, HMGB3, HMGCS1, HMMR, HOPX, HOXC10, HOXC6, HSD11B1,
HSD17B8, IKBKE, INPP4B, IRF4, JADE1, KIF15, KIF18A, KIF18B, KIF1A, KIF20A, KIF2C, KIF4A, KLK10, KLK11, KLK12, KLK6, KRAS, KRT13, KRT15, KRT17, KRT6A, LACTB2, LBH, LIAS, LMNB2,
LSM6, LY6D, LYPD1, MAGEA1, MAGEA12, MAGEA3, MAGEA6, MELK, METTL1, MREG, MRPL42, MRPL58, MRPS2, MRPS33, MYLK, MZB1, NAA15, NAP1L2, NEK2, NIF3L1, NME1, NR1H3, NRIP3, NRN1, NSG1,
NUCKS1, NUDT11, NUP37, OARD1, ODC1, ORC5, PAAF1, PAEP, PBK, PCCB, PDE3B, PIMREG, PLCB1, PLK1, PLP1, PMP2, POLE2, POLG2, POLR3G, POU2AF1, PPA2, PPIH, PPP2R2B, PRF1, PSMC6,
PSMD10, PSMD11, PTGDS, PTPN13, PTPRZ1, PTTG1, PUF60, PUS7, PXDN, RAN, RASSF1, RDH11, RELB, RELN, RHCG, ROBO1, RPP40, S100A12, S100A2, S100A8, S100A9, SCD, SCEL, SCGB1A1, SERINC5,
SERPINB3, SERPINB4, SFN, SFTPB, SIRT5, SLC1A3, SLC38A6, SLPI, SORL1, SPINK5, SPRR1A, SPRR1B, SPRR2B, SPRR3, SQLE, SQOR, ST6GALNAC5, ST7, STEAP1, STK32B, SUPT3H, TACC3, TARP, TBC1D31, TBL1X,
TENM4, TFB1M, TFF3, THY1, THYN1, TIMP4, TMEM126B, TMPRSS11E, TOP2A, TP63, TPX2, TRH, TRIM29, TRMT13, TSEN2, TSPAN8, TUBB4B, TXNRD3, UBE2S, VSNL1, ZBED2, ZW10
